Gene list: MB
Species: Homo sapiens
Database: Harmonizome dataset LINCS L1000 CMAP CRISPR Knockout Consensus Signatures
Description: myoglobin. This gene encodes a member of the globin superfamily and is expressed in skeletal and cardiac muscles. The encoded protein is a haemoprotein contributing to intracellular oxygen storage and transcellular facilitated diffusion of oxygen. At least three alternatively spliced transcript variants encoding the same protein have been reported. [provided by RefSeq, Jul 2008] (NCBI Entrez Gene Database, 4151)
Link: https://ncbi.nlm.nih.gov/gene/4151
Set type: gene perturbation
Association: gene-gene associations by differential expression of gene A following perturbation of gene B
Measurement: gene expression by L1000 assay

Increased expression (250):
GAPDH, HBB, CD40, KRT13, RPS4Y1, PRPF4, TCTA, OLFM1, FABP4, TFF3, LGALS13, DCK, PBK, CRABP2, CLCA4, ESR1, CYP4B1, CEP15, MAD2L1, TFF1, COMMD10, CCNA2, ADH1B, COPS7A, SERPINB9,
MDFIC, POLE2, CD99, TSPAN6, RBM3, SPON1, HHEX, SDC2, COX7B, CLDND1, UBE2N, RMI1, IGFBP2, CLCA1, SRSF1, TSPAN13, TMEM14B, RBX1, FIS1, SELENOP, SOX11, GUSBP3, TXN, RPA3, TAF9B,
HPGD, CPE, DMAC2L, EIF1AY, GARS1, NDUFS4, NDUFB6, ESD, COPS4, FOXG1, GRIA2, TMEM38B, PRDX2, SNRPD2, BANK1, POLE3, SERPINF1, GINS2, CKS2, PEX2, MRPL42, LY6D, MRPS28, EDNRB, CDS1,
COMMD8, CETN2, SPARC, MB, CAND1, GET1, CRIP2, ANOS1, CSTA, SKIC8, CYP2A6, RLIG1, PRIM1, NAT1, ASF1A, RPS5, UGT2B17, SRI, SPC25, MPZL2, ABHD10, RAD51AP1, SUB1, KIF18A, EMP1,
UBL3, TMEM158, LSM1, ERH, DEPDC1, MLF1, KIF20A, RSL24D1, FCER1A, NMU, FBXO5, GEMIN2, RGCC, HIGD1A, NRN1, ZNF226, HSBP1, NUDT21, TBC1D31, AKAP7, CLU, ADAMDEC1, ARL5A, SAP30, TPRKB,
CEACAM5, RUFY3, PSMA6, MEOX2, TMEM70, KDM5D, FGF13, NEK2, ARL3, AGPAT5, GIMAP6, HADHA, COX17, ANG, CAPZA2, PDGFRL, RHOA, CYB5R2, MREG, ITGB3BP, RPL35, SPTLC1, PIGC, COQ2, SELL,
CA2, ARPP19, INSIG1, CFAP20, PSMD10, RFC3, RFC5, LUM, PRELID3B, ASPN, NTAQ1, YEATS4, CGRRF1, SDHD, MBD1, MOCS2, GTF2H5, IGF1, NDUFA7, ADH1C, TTC33, PLEKHF2, LSM5, ZG16, TCIM,
CHN1, SEPHS1, PFDN5, SPINK5, EXOC5, CYP2B6, ILF2, ANKS1B, NUP37, CDK1, SLC26A3, NHERF1, PBX1, SNRPG, E2F8, RNF138, MRPL39, SELENBP1, PLPBP, PCGF2, USP13, ACYP2, TMEM176B, CDCA4, GINS1,
CD93, DAXX, NSL1, MED28, KPNA3, HOXC6, DUT, RBBP4, MUC2, BIRC5, SPRR3, RPRD1A, B3GALNT1, CXCL10, HSDL2, FASTKD3, ZNF652, NDUFAB1, TMEM267, VBP1, ATF1, ADPRM, SDHAF3, MRPL13, PIN1,
BAALC, UGCG, PSMA2, ATP6V1D, ST6GALNAC5, HOXB2, PXMP2, FMO3, PLA2G2A, ORC1, VAMP5, PSMB3, ARHGEF3, NR3C2, DPY19L4, FCGBP, SLC35A5, ZNHIT3, IFT52, CCR7, TMPO, CXCL12, LPAR6, SNRPB, CD36

Decreased expression (248):
CHAC1, LCN2, PLAAT3, COL9A2, SPRED2, AKR1C2, VNN1, RNF167, TIMM22, PDZK1IP1, DKK1, GADD45A, IPO13, MACF1, H2BC12, MINK1, MVP, AKR1C1, MMP7, ABCC3, PROM1, ECM1, STXBP2, G0S2, TNIP1,
LAMC2, HTRA1, MICAL2, CFB, EPS8L2, AKR1C3, DNAJB2, HMOX1, H2BC5, TCIRG1, CDKN1A, PLXNB2, TSPAN8, MYRF, QPRT, TUBA4A, GGT1, SPATA20, CEBPB, CDC20, FILIP1L, AMIGO2, SLC7A5, TFPI2, CRISP3,
BMP4, SYNE1, FN1, LGALS3BP, HSPA1A, NDRG1, SQSTM1, RGS4, FTH1, IFI6, CTSD, FNDC3B, ABHD2, SEMA3C, MPRIP, POLR2D, CSRP1, TNFRSF10B, SLC2A6, CLIP2, STC2, SLPI, BAMBI, BICC1, CLCN7,
CEBPD, MAPKBP1, INAVA, APOL1, VTCN1, LTBP1, AMOTL2, IRS2, PRSS3, ADCY1, TPSAB1, BTF3P11, PFKFB3, COCH, DPEP1, ABCC1, ANXA4, CALB1, SRC, LARP6, VAMP2, PNMA2, MICAL1, ITGB4, SERPINB2,
SIK1, TAX1BP3, LAMB3, IGFBP3, TULP4, TPP1, CDA, GRN, IL1R1, PTK2B, PCDH9, DDAH1, SMC1A, PYGB, HECTD3, RRBP1, FXYD2, H2AC6, PRSS8, FOLR1, CAPN3, PRG2, TSPO, LTBP2, NAV2,
GBA1LP, CDH17, KCNJ16, DKK3, FST, UROD, CTSG, CXCL3, JUP, TIPARP, AZU1, SLC7A7, ALDH1A3, SCPEP1, WARS1, RND3, NEAT1, PENK, FOSB, GATA6, IRS1, PRUNE2, DLX5, NAV3, SLC4A2,
ZC3H12A, PICALM, PRKCZ, RNASET2, UBR4, PDGFC, C1GALT1, PIEZO1, CD74, HIP1R, VEGFA, CTSA, IFI27, AOC1, MYH9, AHNAK2, PABPC4, TUG1, ENC1, TPM1, PLK2, SIM2, ZFP36, SIRPA, ADM,
BCL2L1, CTBP2, PELI1, PMEPA1, STK38, SLC38A1, AGRN, SLC39A4, SOX9, PKP4, APOD, HDLBP, EHD1, CTDSPL, JAG1, OSBPL10, TPCN1, TMBIM1, SMARCA2, ADAMTS1, CASP10, FADS3, NPY, GDF15, ITGAV,
GLS, ACSM3, LRRC8D, SKIC2, ARHGEF2, ITPR3, SERPINH1, GABARAPL1, HERC2, JUNB, NRCAM, IFRD1, SPINT1, PARP12, CLIC4, TECR, GPRC5A, LIF, SFRP1, WLS, SERPINE1, NT5E, KCNAB2, SPOCK1, BASP1,
MAPK8IP3, RERE, TNFSF13, VGLL4, NDUFS8, TM4SF1, ELOVL1, SELPLG, ADCY9, GALNT10, CD4, OXA1L, SP140L, TUFT1, LAMB1, MAP7, SULT1C2, PLOD3, CTNS, AKR1B1, CNTN1, GSTM3, MALT1
